Organism: Homo sapiens
Source: Harmonizome dataset Tahoe Therapeutics Tahoe 100M Perturbation Atlas
Set type: drug perturbation
Association: gene-drug perturbation associations by differential expression of gene following drug perturbation
Measurement: gene expression by RNA-seq

Increased expression (100):
- HSP90B1 (heat shock protein 90 beta family member 1)
- SCD (stearoyl-CoA desaturase)
- LOC112694756 (uncharaterized LOC112694756)
- ENOX1 (ecto-NOX disulfide-thiol exchanger 1)
- PKM (pyruvate kinase M1/2)
- HSPA5 (heat shock protein family A (Hsp70) member 5)
- EGFR (epidermal growth factor receptor)
- FLNB (filamin B)
- ANK2 (ankyrin 2)
- LDHA (lactate dehydrogenase A)
- GOLGA4 (golgin A4)
- TMSB4X (thymosin beta 4 X-linked)
- EZR (ezrin)
- RPL3 (ribosomal protein L3)
- ADAM10 (ADAM metallopeptidase domain 10)
- HSP90AB1 (heat shock protein 90 alpha family class B member 1)
- SMYD3 (SET and MYND domain containing 3)
- ZBTB20 (zinc finger and BTB domain containing 20)
- EEF2 (eukaryotic translation elongation factor 2)
- EFNA5 (ephrin A5)
- POTEF (POTE ankyrin domain family member F)
- TMEM65 (transmembrane protein 65)
- SERPINB1 (serpin family B member 1)
- NPM1 (nucleophosmin 1)
- PYGB (glycogen phosphorylase B)
- TXNRD1 (thioredoxin reductase 1)
- CAMTA1 (calmodulin binding transcription activator 1)
- NBAS (NBAS subunit of NRZ tethering complex)
- PLEKHA4 (pleckstrin homology domain containing A4)
- RHBDD1 (rhomboid domain containing 1)
- INPP4B (inositol polyphosphate-4-phosphatase type II B)
- RTN4 (reticulon 4)
- MAP4 (microtubule associated protein 4)
- S100A6 (S100 calcium binding protein A6)
- EIF4A2 (eukaryotic translation initiation factor 4A2)
- MINDY2 (MINDY lysine 48 deubiquitinase 2)
- ENO1 (enolase 1)
- SET (SET nuclear proto-oncogene)
- METTL15 (methyltransferase 15, mitochondrial 12S rRNA N4-cytidine)
- P4HA1 (prolyl 4-hydroxylase subunit alpha 1)
- HDAC9 (histone deacetylase 9)
- SSR1 (signal sequence receptor subunit 1)
- CDC42BPA (CDC42 binding protein kinase alpha)
- AKAP9 (A-kinase anchoring protein 9)
- MAP3K14 (mitogen-activated protein kinase kinase kinase 14)
- LPP (LIM domain containing preferred translocation partner in lipoma)
- RPL4 (ribosomal protein L4)
- SREBF2 (sterol regulatory element binding transcription factor 2)
- CD47 (CD47 molecule)
- SRRM2 (serine/arginine repetitive matrix 2)
- FAM114A1 (family with sequence similarity 114 member A1)
- KDELR1 (KDEL endoplasmic reticulum protein retention receptor 1)
- TBC1D5 (TBC1 domain family member 5)
- ZFAND3 (zinc finger AN1-type containing 3)
- CALR (calreticulin)
- CITED2 (Cbp/p300 interacting transactivator with ED-rich tail 2)
- ROCK1 (Rho associated coiled-coil containing protein kinase 1)
- LMAN1 (lectin, mannose binding 1)
- HSPA8 (heat shock protein family A (Hsp70) member 8)
- DSTN (destrin, actin depolymerizing factor)
- PLK2 (polo like kinase 2)
- P4HB (prolyl 4-hydroxylase subunit beta)
- EPB41 (erythrocyte membrane protein band 4.1)
- ANKRD36 (ankyrin repeat domain 36)
- FKBP10 (FKBP prolyl isomerase 10)
- WDPCP (WD repeat containing planar cell polarity effector)
- PTPRG (protein tyrosine phosphatase receptor type G)
- EEF1A1 (eukaryotic translation elongation factor 1 alpha 1)
- ARHGEF10 (Rho guanine nucleotide exchange factor 10)
- TAF1D (TATA-box binding protein associated factor, RNA polymerase I subunit D)
- PGK1 (phosphoglycerate kinase 1)
- PSAT1 (phosphoserine aminotransferase 1)
- SAMD4A (sterile alpha motif domain containing 4A)
- PICALM (phosphatidylinositol binding clathrin assembly protein)
- TMEM135 (transmembrane protein 135)
- SQSTM1 (sequestosome 1)
- CEP83 (centrosomal protein 83)
- AOPEP (aminopeptidase O (putative))
- RB1CC1 (RB1 inducible coiled-coil 1)
- CLIC4 (CLIC family member 4)
- NCEH1 (neutral cholesterol ester hydrolase 1)
- VPS13A (vacuolar protein sorting 13 homolog A)
- GOLGB1 (golgin B1)
- DNAJC5 (DnaJ heat shock protein family (Hsp40) member C5)
- ARB2A (ARB2 cotranscriptional regulator A)
- EPRS1 (glutamyl-prolyl-tRNA synthetase 1)
- GBE1 (1,4-alpha-glucan branching enzyme 1)
- COG5 (component of oligomeric golgi complex 5)
- ESF1 (ESF1 nucleolar pre-rRNA processing protein)
- CEP250 (centrosomal protein 250)
- RPL13A (ribosomal protein L13a)
- HNRNPA1 (heterogeneous nuclear ribonucleoprotein A1)
- KMT2D (lysine methyltransferase 2D)
- HDAC8 (histone deacetylase 8)
- TTC3 (tetratricopeptide repeat domain 3)
- GPT2 (glutamic--pyruvic transaminase 2)
- ANP32B (acidic nuclear phosphoprotein 32 family member B)
- PIWIL1 (piwi like RNA-mediated gene silencing 1)
- FBXL4 (F-box and leucine rich repeat protein 4)
- CTIF (cap binding complex dependent translation initiation factor)

Decreased expression (100):
GAPDH, PTMA, TPT1, BMP10, HSP90AA1, RPL35A, ECT2, RPS8, DIAPH3, HNRNPA2B1, NFAT5, SSBP2, SMC4, TOP2A, CALM2, NAV2, VCL, HSPB1, RPS6, RPS13, MKI67, RPL34, RPS21, RPS25, RPLP2,
KPNB1, RPLP0, NUCKS1, RPS23, FUS, NAP1L1, RPL19, CENPF, RFC3, RRM2, TPX2, ARL6IP1, PUM2, ANLN, TRA2A, TM4SF1, ACTG1, MACROD2, RPL27A, QKI, TUBA1B, CTNNB1, RPLP1, HSPH1, ATAD2,
RPS11, SYNE2, RPS27A, ZEB1, DDX5, LOC102724023, S100A9, CPED1, RPS24, CTNNA1, ASTN2, DLG1, ANXA1, PDE4D, DEK, RPS17, GPHN, NAMPT, YWHAZ, WAC, RAB7A, HJURP, RPL23, YWHAE, CALM1,
CYB5B, SLC38A2, PMEPA1, CCND1, FOXP1, GSE1, TAOK1, TUBB, SCLT1, PRUNE2, CAMKMT, UBE2D3, TUBB4B, GFPT1, SOX6, RPL18, NOP56, GNAS, CSE1L, CENPE, RPL11, NOP58, RSL1D1, PDS5A, ASPM

Gene list: Betamethasone dipropionate_SNU-1
Betamethasone dipropionate perturbation in SNU-1 cell line (Tahoe Therapeutics)
